Organism: Homo sapiens
Source: Enrichr library LINCS L1000 Chem Pert
Set type: genes differentially expressed after treatment with a drug or compound
Resource: https://clue.io/

Up-regulated or higher (101):
CASKIN2, ZWINT, CACNA1G, CCDC59, ETF1, CCDC25, RFC5, PNLIPRP2, LIPT1, IFNA2, BCKDHB, AMZ2, ZXDB, ZSCAN2, CDH4, BCLAF1, JMJD7, AOX1, CDC45, PTMA, NRCAM, ZXDC, ANK1, TBC1D1, AQP1,
WASHC3, BTF3P11, PMP22, HSP90B1, CD24, QTGAL, BMAL1, PRCP, RPS5, ULK2, PSORS1C2, IGFBP2, PMPCA, IGFBP1, NFIB, CDH3, NPAS1, NT5DC2, ITGB4, NR0B2, AKTIP, ATP6V1C1, IER3IP1, NPBWR2, KIAA0319,
USP22, CLDN18, NTRK2, CYLD, HUNK, COG2, MAGI1, ITGB3, CRELD2, ICAM2, KLHL20, RARB, C11orf71, HSPH1, LRTM1, DERA, IL17RC, NR2E3, ITGB5, IGHM, ITGBL1, EPS8, CYSLTR2, RETREG2, COPZ1,
KIR3DL1, SLC25A46, PTK2B, DPP4, E2F3, ATP2B3, DICER1, NR4A3, ERAP1, NR0B1, ZWILCH, ARL2BP, MELK, H2BC8, NR2F6, ST3GAL6, RASA1, KCND3, NPTN, KBTBD11, CCT8L2, UTP14A, ARHGAP19, TLE4, TCFL5,
NOTCH1

Down-regulated or lower (44):
AICDA, AKR7A2, ALDH4A1, AP3S2, APBB2, ARHGAP25, ARHGAP33, ASXL2, B3GNT1, B4GALT7, BBS4, BLVRA, BRD4, BTG2, CACNA1I, CCNB1, CDC42EP1, CDK16, CFI, CYP4F11, DDX47, DFFB, FAM222B, GNPAT, GP2,
GYPA, HADHB, HBB, HEBP2, HGFAC, HLA-DRA, JADE2, MAMLD1, PCM1, RANBP9, SEC61A2, SNTB2, SUV39H1, TMEM97, TSEN2, TWF2, UTP25, ZNF287, ZPBP

Gene list: CPC006 SKMEL28 6H-chaetocin-0.08
